# Health Donors Sle Pbmc GSE101437 1

Organism: Homo sapiens
Source: Enrichr library RNAseq Automatic GEO Signatures Human
Set type: genes differentially expressed between conditions of a GEO RNA-seq study

Up-regulated or higher (250):
MXRA8, ZNF736, ZCCHC14, PRSS21, CDHR1, PLCH2, RPS4Y1, SREK1, RP11-526D8.11, SH3YL1, ACCS, SNED1, FBXW12, TNFAIP3, NPIPB4, YPEL2, AREG, USP9Y, RTEL1, ZNF618, ADGRL1, BRWD1, KRT73, SLC25A36, AC092881.1,
TRIM3, NLGN4Y, UTY, PIK3R1, KIR2DL5A, ARL5B, ZBTB40, ADARB2, OLFM1, MASP2, AF011889.5, AGAP10P, ZNF577, ENOSF1, FOXK1, RP11-458D21.5, MMP23B, LINGO2, ZHX1-C8orf76, DGKK, B3GNT7, DHX40P1, MIB2, SCML1, ANOS2P,
ZDHHC11B, NKTR, AC026248.1, BLTP3A, AD000091.3, KIR2DL5B, FPGT-TNNI3K, AKT3, NRXN2, SFPQ, GRIN2C, KLHL3, EIF5AL1, FAM153A, NUDT11, RORA, SUGP2, XRCC3, CELF1, PLEKHG4, GAPDHP42, ZBTB10, CRIPAK, BCORP1, CEP85L,
ROBO1, AGPAT4, CH17-64J14.4, ENGASE, MUC4, CUBN, KLF11, ZNF219, LTBP3, ZNF551, PDE4D, CELSR3, VASH1, ARK2C, PLCL1, STON1, TRPV3, PRRT1, ZNF862, ZFY, GPRASP1, ARID2, CROCCP2, NAF1, CCNT1,
EIF1AY, RPL18AP7, NYAP2, SDE2, AC008072.1, JMJD7-PLA2G4B, DYNC1LI2, ENC1, U2AF1, GLIS3, ZNF783, UBN2, AL034550.1, ABC13-47488600E17.1, TPM2, AC005077.14, MYBL1, TMEM181, SMG1P3, RPH3A, MSH5, TATDN2P2, TSPOAP1, DCHS1, MTSS2,
GSTM2, PRKY, PFN1P2, PDE3B, FLT4, VIPR2, ZHX3, POTEI, PDXDC2P, AC098614.2, ZBTB16, SLC17A3, SERTAD2, ZBTB20, C5orf24, LCNL1, TAS2R30, KIR3DS1, ATXN1L, DNHD1, C1orf174, RLIM, EFHC1, KDM5D, RPL15P3,
MTATP6P1, KLHL11, TAGLN, ANGPT4, RP11-454F8.2, SHANK1, FZD8, MUC20, GFRA2, PITPNM2, ZBTB39, SOCS7, CH17-472G23.4, COL13A1, VPS13A, AGAP12P, GDF7, NOL4L, ZFP14, PIM3, NCR3LG1, ATP5PDP4, LGALS9C, NUTM2G, DDHD1,
CH507-42P11.8, FLT3, BMAL1, SRGAP2D, HES6, SERINC5, RSPH4A, AMT, RP11-686D22.10, ZKSCAN8, NRCAM, EGFL8, DUOX1, RABGGTB, SLC4A3, KIR2DL1, RP11-124L9.2, MC2R, MYO19, ZBTB25, EPHA2, IRGQ, CROCC2, SAMD12, IKZF2,
CD248, PIGL, SCGB2B2, PER1, TXLNGY, LPP, PI4KAP1, ZFP91-CNTF, TXK, GOLGA8A, TNFRSF18, COX6B1P4, TIPARP, SLC11A2, SGK2, MTND4P24, WHAMMP3, FDX1P1, KIAA1328, GFOD1, RNPC3, AHR, TMSB4Y, CCDC144BP, GK5,
CCDC85C, PAX8, DDX3Y, ACVR2B, EPHA4, GLB1L, USP32P2, N4BP2, SMAD5, NPC1, TAMALIN, PTGDS, ETV3, SNTB2, NR4A2, STRCP1, SPON2, ZNF80, GSAP, DCAF16, KIR2DS1, UBAP1L, DOCK3, RASGRF2, RP11-848G14.5

Down-regulated or lower (250):
NOP10, GIMAP7, IFI35, CLEC4E, NTNG2, C3AR1, H2AC19, UBE2L6, CCR1, GET3, SAMD9, CARD6, DNAJC25-GNG10, CCR3, JPT1, MYOF, FCGR3B, CD40, TMEM250, UBE2B, SOCS3, IGHE, HLA-DOB, PALM2AKAP2, PRDX5,
C5AR1, ZNF608, IFNG, CD70, NCF1, FCGR1A, SELL, MYL6, TNFRSF10C, IGHM, SRGN, VBP1, CEP19, BCL2A1, BASP1, ALOX5AP, H1-2, NBPF13P, UBE2T, GAPT, VASP, DSP, POU2AF1, IL10RB, TRIB1,
CLC, DYNC2I2, TLR9, B3GNT9, HSPA6, CCDC187, DNAJA1, UBL7, EGR2, CHMP5, IFI27, CXCL8, GYG1, FXYD1, FPR1, RHEB, SQOR, SIGLEC14, TLR10, ARFIP1, PTPRO, IGHV2-26, TRIM69, GPR15, IFITM2,
TTC1, PDCD10, GIMAP4, CPNE5, IFITM3, TAP1, ALAS2, PNOC, SNX20, SGK1, PIM1, MICU1, APOBEC3C, BATF2, PGAM1, APOBEC3B, IER2, HBM, PHACTR1, TIFA, CASP4, OSM, PPT1, MTHFS, TUBA1A,
HELZ2, ETV7, APOL1, HBA2, FFAR2, CD300LB, CD79A, FMC1-LUC7L2, GBP1, MAP7D2, LPAR6, ORMDL2, BATF, DEFA1, BLOC1S1, AL513122.1, LTA, CXCL10, CD79B, IKBKGP1, CDIPT, TMEM176B, CD22, ALAS1, SOBP,
LAP3, PLAUR, HP, S100A8, FGFR1OP2, LCN10, SNX22, CKLF, SERPING1, P2RX5, STBD1, RP11-529K1.3, MYOM2, G0S2, ACP5, CD24, TRIM21, PHF23, CXCR2, TRAFD1, CCR5, ELOB, TMBIM4, UBE2J1, SNX3,
H4C11, CD19, BTG2, CD180, DUSP6, VPREB3, NMI, ADM, IGFBP4, CANT1, HBA1, REXO2, PSMB3, RPP25L, S100A6, FBXO6, IL1RN, S100A12, HBB, CHMP2A, AQP9, C11orf68, CDK14, GBP3, GBP4,
HEPACAM, BCL7A, FOS, CXCR1, HSPE1-MOB4, STAT1, TMEM200A, CX3CR1, RGS2, SAT1, SEC62, DRAM1, CXCR5, TMEM176A, FPR2, PARP14, SAMD9L, MAP1S, S100A11, ATP6V1E1, CYP27A1, S100A9, GBA1, BORCS6, EGR1,
SEPHS2, IFIT2, ATP5F1E, HLA-DOA, RBX1, PTPRN2, UBE2F-SCLY, DDX60L, PHLDA3, AC004556.1, SIT1, SECTM1, PSMD4, COX6B1, FCGR1CP, DUSP1, IGHV5-78, TRAPPC5, PTGS2, CDCA7L, IGHV1-18, FCGR2A, MS4A3, CISH, FCGR2B,
APOBEC3A, LY96, FCGR1BP, KIAA0040, CARD16, TTI2, H2BC5, IGHV1-69-2, JUNB, H2AC18, IFIT3, TSPAN2, CAMP, RTP4, TCN2, RHOB, TXN, VNN2, PKIG, PAX5, S1PR4, B3GNT8, BLK, PARP9, SERF2

Study: GSE101437
